Gene list: BRD-K13390322_AT-7519_SKBR3_24_h_1.11_um
Species: Homo sapiens
Database: Harmonizome dataset LINCS L1000 CMAP Signatures of Differentially Expressed Genes for Small Molecules
Set type: small molecule perturbation
Association: gene-small molecule associations by differential expression of gene following small molecule perturbation
Measurement: gene expression by L1000 assay

Increased expression (139):
1060P11.3, ABCA1, ACOT13, ADD3, ADH1B, ALDH5A1, AMPD3, AP3S1, ATF3, BEX1, BID, BMP2, BNIP3L, BSG, BTG2, CADM1, CALD1, CCL20, CCN2, CD3D, CD74, CELF2, CEP350, CEP70, CFB,
CHAC1, CKB, CLC, COL4A5, COL6A1, CSRP2, CXCL13, CXCL8, DEPTOR, DNPH1, DUSP1, EGR1, ENPP4, ERBB4, EREG, EXPH5, FAM8A1, FHL1, FOS, FOXC1, FTO, GADD45B, GBE1, GNAI1, GOLM1,
GPM6B, GPX3, GUSBP3, HACD1, HCLS1, HDAC6, HSD17B4, IFITM1, IFITM2, IFITM3, IFRD2, IGFBP2, IGFBP7, IGLL1, IL2RG, ITGA4, ITGAV, ITM2A, ITM2C, JUN, KCTD12, KLF9, LAGE3, LAMP3, LRRC17,
MAOA, MARCHF6, MBP, MEF2C, MGP, MMP9, MT1E, MT1F, MXI1, MXRA5, NME4, NQO2, NR1D2, NR3C1, NR4A2, PAM, PDK4, PDLIM1, PEG3, PER1, PIK3IP1, PLVAP, PTER, PTGS1, PTPRD,
PVALB, RBP4, RHOBTB3, ROBO1, SDC2, SEPTIN6, SERPINF1, SF3B1, SH3BGRL, SLC14A1, SLC26A2, SLC39A4, SMARCA1, SMC1A, SPARCL1, SRPRA, STC1, STK26, TENT5A, TF, TGFA, THBS4, TIMP3, TLE2, TNFAIP3,
TNNT1, TPP1, TRA2A, TRBC1, TSPAN1, TTC3, TXNIP, VWA5A, WDR45, WSB1, XIST, ZIC1, ZNF331, ZNF91

Decreased expression (118):
- MARCKS (myristoylated alanine rich protein kinase C substrate)
- PSMD3 (proteasome 26S subunit, non-ATPase 3)
- TFAP2C (transcription factor AP-2 gamma)
- TIMM9 (translocase of inner mitochondrial membrane 9)
- CYP1B1 (cytochrome P450 family 1 subfamily B member 1)
- TYMS (thymidylate synthetase)
- TBL2 (transducin beta like 2)
- CKS1B (CDC28 protein kinase regulatory subunit 1B)
- TXLNA (taxilin alpha)
- TM9SF3 (transmembrane 9 superfamily member 3)
- CD24 (CD24 molecule)
- TBL1XR1 (TBL1X/Y related 1)
- UBE3C (ubiquitin protein ligase E3C)
- RPS4Y1 (ribosomal protein S4 Y-linked 1)
- EEF1D (eukaryotic translation elongation factor 1 delta)
- CXCL12 (C-X-C motif chemokine ligand 12)
- DAG1 (dystroglycan 1)
- MALT1 (MALT1 paracaspase)
- ORC1 (origin recognition complex subunit 1)
- FOXJ3 (forkhead box J3)
- SLC25A37 (solute carrier family 25 member 37)
- MKNK2 (MAPK interacting serine/threonine kinase 2)
- ZNF217 (zinc finger protein 217)
- TMEM97 (transmembrane protein 97)
- ALDH1A1 (aldehyde dehydrogenase 1 family member A1)
- RFC2 (replication factor C subunit 2)
- SPINK1 (serine peptidase inhibitor Kazal type 1)
- MTA1 (metastasis associated 1)
- WIPF2 (WAS/WASL interacting protein family member 2)
- CDC20 (cell division cycle 20)
- CSE1L (chromosome segregation 1 like)
- NUP62 (nucleoporin 62)
- NKX3-1 (NK3 homeobox 1)
- GPX2 (glutathione peroxidase 2)
- GCH1 (GTP cyclohydrolase 1)
- SMCO4 (single-pass membrane protein with coiled-coil domains 4)
- SLPI (secretory leukocyte peptidase inhibitor)
- DDX3Y (DEAD-box helicase 3 Y-linked)
- RRM2 (ribonucleotide reductase regulatory subunit M2)
- NAA38 (N-alpha-acetyltransferase 38, NatC auxiliary subunit)
- CANT1 (calcium activated nucleotidase 1)
- CMAHP (cytidine monophospho-N-acetylneuraminic acid hydroxylase, pseudogene)
- PRSS2 (serine protease 2)
- ZMIZ1 (zinc finger MIZ-type containing 1)
- CDK1 (cyclin dependent kinase 1)
- KLF4 (KLF transcription factor 4)
- NOP56 (NOP56 ribonucleoprotein)
- BLMH (bleomycin hydrolase)
- CSTF1 (cleavage stimulation factor subunit 1)
- CRIP1 (cysteine rich protein 1)
- KRT23 (keratin 23)
- FGFR2 (fibroblast growth factor receptor 2)
- NET1 (neuroepithelial cell transforming 1)
- SLC7A1 (solute carrier family 7 member 1)
- DCK (deoxycytidine kinase)
- CHMP7 (charged multivesicular body protein 7)
- MMP7 (matrix metallopeptidase 7)
- SLC2A1 (solute carrier family 2 member 1)
- ZWINT (ZW10 interacting kinetochore protein)
- CASC3 (CASC3 exon junction complex subunit)
- JCHAIN (joining chain of multimeric IgA and IgM)
- MELK (maternal embryonic leucine zipper kinase)
- SCAND1 (SCAN domain containing 1)
- VAPB (VAMP associated protein B and C)
- STAU1 (staufen double-stranded RNA binding protein 1)
- XBP1 (X-box binding protein 1)
- ATP1B1 (ATPase Na+/K+ transporting subunit beta 1)
- FABP7 (fatty acid binding protein 7)
- HSD17B2 (hydroxysteroid 17-beta dehydrogenase 2)
- UBE2I (ubiquitin conjugating enzyme E2 I)
- ALCAM (activated leukocyte cell adhesion molecule)
- USP22 (ubiquitin specific peptidase 22)
- TOP2A (DNA topoisomerase II alpha)
- AKR1B10 (aldo-keto reductase family 1 member B10)
- ILF3 (interleukin enhancer binding factor 3)
- HSPA1A (heat shock protein family A (Hsp70) member 1A)
- KDM5D (lysine demethylase 5D)
- CALM1 (calmodulin 1)
- SMC4 (structural maintenance of chromosomes 4)
- SRSF6 (serine and arginine rich splicing factor 6)
- ADGRG2 (adhesion G protein-coupled receptor G2)
- YBX3 (Y-box binding protein 3)
- PCNA (proliferating cell nuclear antigen)
- AQP3 (aquaporin 3 (Gill blood group))
- EIF2S2 (eukaryotic translation initiation factor 2 subunit beta)
- HSPH1 (heat shock protein family H (Hsp110) member 1)
- KMO (kynurenine 3-monooxygenase)
- CDC42EP3 (CDC42 effector protein 3)
- KRT14 (keratin 14)
- ST7 (suppression of tumorigenicity 7)
- MTERF3 (mitochondrial transcription termination factor 3)
- HSP90AA1 (heat shock protein 90 alpha family class A member 1)
- ATP1A1 (ATPase Na+/K+ transporting subunit alpha 1)
- SEPTIN9 (septin 9)
- NPY1R (neuropeptide Y receptor Y1)
- EIF1AY (eukaryotic translation initiation factor 1A Y-linked)
- INHBB (inhibin subunit beta B)
- GARRE1 (granule associated Rac and RHOG effector 1)
- DNAJB1 (DnaJ heat shock protein family (Hsp40) member B1)
- MSL1 (MSL complex subunit 1)
- RRBP1 (ribosome binding protein 1)
- RAB22A (RAB22A, member RAS oncogene family)
- BICC1 (BicC family RNA binding protein 1)
- MED24 (mediator complex subunit 24)
- PNP (purine nucleoside phosphorylase)
- S100A7 (S100 calcium binding protein A7)
- B4GALT5 (beta-1,4-galactosyltransferase 5)
- PLEKHM1 (pleckstrin homology and RUN domain containing M1)
- AHNAK (AHNAK nucleoprotein)
- HSPA8 (heat shock protein family A (Hsp70) member 8)
- OPN3 (opsin 3)
- RAE1 (ribonucleic acid export 1)
- RBM38 (RNA binding motif protein 38)
- KRT15 (keratin 15)
- PHF20 (PHD finger protein 20)
- ADO (2-aminoethanethiol dioxygenase)
- CCNA2 (cyclin A2)
- KRT7 (keratin 7)
